# MYLK2

Organism: Homo sapiens
Source: Harmonizome dataset LINCS L1000 CMAP CRISPR Knockout Consensus Signatures
Set type: gene perturbation
Association: gene-gene associations by differential expression of gene A following perturbation of gene B
Measurement: gene expression by L1000 assay

myosin light chain kinase 2. This gene encodes a myosin light chain kinase, a calcium/calmodulin dependent enzyme, that is exclusively expressed in adult skeletal muscle. [provided by RefSeq, Jul 2008] (NCBI Entrez Gene Database, 85366)

Increased expression (250):
CA2, CADM1, NIBAN1, LTF, TMEM176B, POSTN, GOLM1, ANKRD10, RAI14, SOX9, SERPING1, COL4A5, HNMT, MLLT11, PLPP3, ZIC1, GRAMD2B, CPM, STC1, DST, TNC, LRIG1, SLC43A3, MACF1, CAB39,
DNAJA3, GABRP, LUM, PDGFD, TPBG, GATM, SLC16A1, TCTA, SOD2, TCEAL9, SLC1A3, IFI44L, ABCA1, MEIS2, BASP1, RTN4, MS4A4A, FNDC3B, GRIA2, CFH, HSPA1A, SLC2A10, RCAN1, CITED2, DMD,
GNE, MTUS1, PLTP, RHOBTB3, EMC2, SOBP, MARCKS, PCLAF, HACD3, CP, FNBP1, MAN2A1, SDC2, TRIM22, ABL1, ABCA8, PYGL, SLC39A14, GPATCH8, ADAMTS5, RDX, SATB2, BEX1, LGALS3BP, SYNM,
HSPA2, SLC39A6, PMP22, RNASE1, PRKAR2B, DMXL2, TCN1, CPD, IGFBP5, KANK1, TENT5A, C1QA, NES, TMEM176A, HLA-B, TNFAIP2, MT1E, STC2, CXCL10, PHACTR2, DYNLL1, SRSF1, CLU, PLAU, MFAP5,
NNT, SNX7, MGLL, COL15A1, NBPF10, KLF7, S100A9, PKM, PDGFRL, BNIP3, CNTN1, XPO7, CHD7, OXA1L, SELENOP, ACKR3, CD163, ST6GAL1, SLC75A1, ATP6V1C1, NDRG2, CALR, HSD17B6, MPDZ, RFTN1,
MAPK6, MT2A, FBXL12, LYST, TMEM158, ZEB1, IFITM3, C1QB, HSPA4L, SLPI, MET, SERPINB8, SECISBP2L, MBNL2, TNFAIP6, FRYL, IL6, OBSL1, SPATS2L, TUBB2A, DRAM1, LYPD3, AHCYL1, ZNF91, RTN2,
DEPTOR, SEMA3C, GPR37, S100P, FEM1B, ACSL1, SHOX2, RHOB, LMAN1, TNFRSF21, FKBP4, TOX3, SLC9D1, CD55, MT1G, F13A1, ADCY9, RIPK2, DAPK1, KLF9, CD74, NRIP1, CCL8, OXTR, ARHGEF12,
PILRB, FADS3, MEN1, A2M, RBMS1, MT1X, PER2, TUBB3, MT1HL1, UBE2H, MSX1, STEAP3, SIK1, RRAGD, RAPSN, ZKSCAN1, XAF1, GCLM, COL3A1, COL6A1, ZFAND5, CPE, MT1F, KIF1B, RREB1,
CCL13, SLC38A1, NT5E, ELL2, MT1H, CHI3L1, GPM6B, ORM1, NPTN, LIMA1, DCLK1, CDC50A, CSF2RB, CYFIP1, SERPINB4, CD164, HERC2, DPP8, GNAQ, TSPAN4, FRY, PDE8A, DLD, NREP, KRT23,
DDX41, AP1S2, DAAM2, RC3H2, PFN2, VAMP7, CAPN3, EPB41L3, SLC7A5, DSE, PHLPP1, AKR1B1, CHORDC1, CHD9, CCN3, NCSTN, MCOLN1, GBE1, ZNF512B, SYNJ2, ABHD3, ACTC1, REXO2, PRKACB, MYOF

Decreased expression (249):
SPINT2, GSTO1, F2RL1, PXMP2, E2F2, ADGRG2, NPTX2, GTF3A, HOXC6, NPR3, PPBP, CCDC85B, SERPINB6, ADIRF, MCUR1, GPX2, ID1, SLC1A1, PLAAT4, CD1E, COL10A1, EPCAM, HOPX, RNF128, LBH,
CLEC11A, HTRA1, MAL, BGN, ITGAE, LPAR6, UTP14A, SMARCD2, CKS2, C7, CD52, TESC, DEGS1, PSME1, CDH1, AEBP1, LSM2, SCAND1, MDK, LGALS2, NR0B1, ADGRG6, CDC42, CASP10, POLR1D,
EDN1, PRKCQ, LRRC15, RPS26, ZNF593, COL11A1, EIF4E2, HMGN4, PRKCZ, ELF3, ETFB, ITM2C, BAMBI, CD1B, SIVA1, HS3ST1, VCAN, SNRPG, PF4, ID3, SLC3A1, PLLP, NUTF2, KCNJ16, FCN3,
NIT2, ELOVL6, FXYD2, UFM1, RPL36, ZBED2, MRPL57, MZT2A, FNTA, DMAC2L, COMP, ZBED5, CD79A, NSG1, CDH17, ICAM2, GTPBP8, GSS, GALNT3, SCNN1A, BIRC5, MGMT, CXADR, ADD3, DPEP1,
GCHFR, APOBEC3G, DNTT, STAMBP, C2CD5, ARPC4, NVL, TM4SF20, NXT1, NDUFB1, LTB, CHRDL1, SH3TC1, CD8A, MAST4, DMBT1, ICA1, SIRT5, CD3D, SAC3D1, ERP29, GRWD1, PSMD13, ZNF329, GAD1,
REG1A, DCTPP1, ATP10B, SFRP4, PTPRCAP, ZBTB18, ATP5F1E, PPP1R2, NDUFB11, GSTP1, NQO1, S1PR4, KLF5, GSTZ1, RPS4Y1, SPON1, DNAJC15, PLAAT3, RASL11B, DKK1, TSPAN13, NUDT1, ITPK1, CKAP2, CTSE,
ALDH1A1, TBPL1, FBXO5, ANXA13, PDCD2, TRAT1, ECI2, COMMD3, DCXR, GMPS, COL4A3, RXYLT1, ID4, NDNF, SLIT1, MRPL58, CCR2, THY1, PYCARD, CDC25A, FGFR3, FRG1, ERG28, PAK1, RPA2,
GPR17, CCND2, GUK1, H2BC12, NUP85, MSMO1, CR2, AKR7A3, RGS10, EEF1D, CD7, CAMLG, CCNI, LAPTM4B, PFDN5, CIRBP, PLK1, RCBTB1, MARCKSL1, JPT1, SNHG32, FERMT1, HAT1, TBX2, COLEC11,
VIL1, POLB, RAB25, THAP12, PRSS3, RPS9, GJA1, NAP1L1, CILP, TENT5C, NEBL, SNX11, CXCL13, IL7R, NSL1, ATP5MC2, PRR5, MACIR, PHTF2, IFT20, ZNF84, TIMM17B, DCK, CCL21, KRT19,
POMZP3, RNF7, GZMK, RCBTB2, CYP4B1, PRPF39, NRGN, NSDHL, NDUFB2, FST, SPINK2, NPM3, FAM162A, MALL, NPC2, PPP1CA, COL5A2, TMEM134, N4BP2L2, AHCY, LYRM1, ZNF785, MZB1, RPS14P3

Link: https://ncbi.nlm.nih.gov/gene/85366
